Set: BRD-K54256913_MK-1775_A549_24_h_0.04_um
Species: Homo sapiens
Database: Harmonizome dataset LINCS L1000 CMAP Signatures of Differentially Expressed Genes for Small Molecules
Set type: small molecule perturbation
Association: gene-small molecule associations by differential expression of gene following small molecule perturbation
Measurement: gene expression by L1000 assay

Increased expression (32):
1060P11.3, BTG1, CITED2, CPE, CSGALNACT1, DPYSL3, EED, FABP7, GADD45B, GBE1, GJA1, H1-2, HOOK2, HTRA1, KANK1, LRRC15, MAFF, OSMR, P3H2, PLPP3, RAB25, SERPINB2, SLC16A3, SLC4A4, SORBS2,
SULF1, TENM1, TGFA, TNFRSF11B, UGDH, VTCN1, ZIC1

Decreased expression (7):
CHPT1, ZNF586, LAGE3, PEBP1, NEFL, BEX3, IFI27
